Gene set: Salicin
Species: Homo sapiens
Database: Enrichr library LINCS L1000 Chem Pert Consensus Sigs
Set type: genes differentially expressed after treatment with a drug or compound
Resource: https://maayanlab.cloud/sigcom-lincs/#/Download

Up-regulated or higher (244):
TJP2, OPHN1, TMPO, AKAP12, EPCAM, MLF1, CDS1, APOD, MGP, LAMP5, UPK1B, MORC4, NID2, CHKA, MMP7, GATM, FRZB, GINS1, KPNB1, ISLR, PLEKHJ1, BEX3, SLC5A6, TMEM109, LPAR1,
GPATCH8, OLFM4, RCAN1, SLC16A1, SERPINE2, PCCA, CRISPLD2, MSX1, AKT3, AGR2, MICAL2, MATN2, COL14A1, BCAS1, SRC, ANK2, ADCY3, ITPR1, RGS4, CPT1A, DYNC1I1, IKZF1, FCMR, PCDH9, PLS3,
SLIT2, COLEC11, NMB, FKBP10, TMEM176B, EIF5A, CLIC5, ABCA5, S100B, CD36, PPIF, NELL1, PCOLCE, LAMB1, SOD3, RNASET2, FA2H, PBX1, ZBTB20, JAM3, TCTA, ITGAE, STRA6, NID1, PDLIM2,
PRPF4, GPRC5A, ELOVL2, SRGN, ALDH1A1, NFIB, ADD3, CYP1B1, CDK5R1, ZNF587, PRKAR2B, UBE2C, SNRPD1, ITIH5, SCML1, PPT2, SMAD3, PLAT, ZNF652, SIDT2, ADIRF, PCLO, SEMA3C, RGS5, NR2F2,
ANXA1, CHPT1, PRSS3, MIA, TAGLN2, CYCS, HOXC10, FABP5, ADGRF5, GABRP, CDH19, ECM2, SLC16A4, ID4, ZSCAN18, ASPN, MAN1C1, MOXD1, CYBA, TM9SF3, SPARC, MCM2, UCHL1, TCTN1, PWP1,
BCL2A1, LEF1, DNAJA3, PTPRN2, RELN, KRT18, PDGFRB, TRIP13, DCN, ENG, BEX1, TBX3, PRR11, SCD5, FBLN1, CFD, GSAP, MAGED1, UGT8, CILP, COPZ2, SCYL2, KLF2, GOLGA8H, MECOM,
COL3A1, SPG7, CLEC11A, S100P, NCAPD3, LAMA2, ACAT1, CYP4B1, CDC20, UBE2S, C7, SORBS3, GOLGA8A, NUP85, RPIA, CLMN, DDX10, GINS2, ID1, PCBP4, PPP2R1B, PRKCZ, SFRP4, HOXC6, COL9A3,
CCNE2, TMX4, IGF1, G0S2, LAPTM5, COL6A1, XYLT1, PLBD1, PLIN2, HEY1, SSH1, CD320, ITGBL1, IL13RA2, STK10, PILRB, CFI, SLC26A2, CYB5R2, LTF, MANSC1, CPA3, TCF4, RAD54B, GPM6B,
TUBB6, TSPYL5, TWIST1, CIAPIN1, TLR4, CBFB, DTL, TARP, EIF5, LRRC17, MXRA7, TMEM204, LHFPL6, BLNK, GPX2, TAX1BP3, PDGFRA, ARHGAP15, CDC45, RBP1, IL7R, PTCH1, MAP2K6, TSPAN8, WSB2,
THBS2, OGN, COCH, GNAS, LAMA4, LAMC2, ALDH5A1, KLHL27, BMPR1A, TUBA1A, HSPA12A, NRN1, DCLK1, ABCA8, AEBP1, NAE1, CCL19, FGL2, LGALS3BP

Down-regulated or lower (245):
AAMDC ABAT ABCC4 ACKR3 ACSL4 ACTA1 ACTC1 ACTG2 ADM AGT AHNAK2 AKR1A1 ALDH6A1 ALOX5AP APOC2 AQP3 ARL6IP5 ARMCX3 ARMCX6 ASMTL ASS1 ATP6V1G1 ATXN1 BAG3 BBOX1
BID BIK BTG3 C1QB CA11 CA12 CAPG CBS CCL2 CCNG2 CD163 CD46 CD9 CDC50A CDHR1 CDKN1A CEBPB CHAC1 CHI3L1 CHMP5 CITED2 CKM CLEC5A CLIP3 CLTB
CNR1 CRISP3 CRYAB CSF1 CXADR DAAM1 DBI DDIT4 DDX3Y DENND1B DES DIO1 DOK5 DPP4 DSTN DUSP5 E2F2 EFNA1 EFNB3 EIF1AY EMX2 ENO2 ERBB4 EZR FBXO11
FMO5 FNDC3B FOLR1 FRY FSD1 FST FTH1 FZD5 GADD45A GAS1 GAS6 GFAP GLUL GPR88 GPX3 GRB7 GRN HCFC1R1 HERC5 HERPUD1 HLF HMGCS1 HMOX1 HNMT HNRNPH2
HP HPGDS HSPA1A HSPB3 IER5 IGFBP2 IL33R IL6R INSIG1 INSIG2 ISG15 ITM2A JMJD1C JUNB JUP KDM5D KLK5 KRT15 KYNU LAMP2 LGALS3 LPCAT1 LPP MAFB MAN2A1
MAOA MAPK6 MAST4 MCFD2 MICB MMP3 MMRN1 MOSPD1 MRPS16 MSMO1 MSRB2 MT1G MVP MXI1 MYBPC2 MYCN MYL2 NEU1 NOP53 NPC2 NQO2 NRCAM NUPR1 ORC1 OSBPL3
P4HA1 PADI4 PAEP PDE2A PDZK1IP1 PELI1 PFKM PGAM1 PGK1 PIK3CA PKM PLPPR1 PNMA2 PODXL PPP1R3C PPP2R3A PPT1 PRDX1 PSAP PSMD10 PTN PTTG1IP PYCARD RAB33A RAMP1
RAPGEF2 RASGRP1 RBM47 RBMS1 RBPJ RGCC RGS13 RHOB RNF115 RPL29 RPS4Y1 RSF1 S100A11 S100A14 SASH1 SCD SCGB1D2 SCGB2A2 SERPINB2 SGCG SGK1 SGMS1 SH3BP4 SHROOM2 SIK1
SLC17A3 SLC1A1 SLC1A3 SLC24A3 SLC25A4 SLC30A1 SLC34A2 SLC39A6 SLC6A14 SLC9A6 SLCO4C1 SNAP23 SNAP25 SQSTM1 SUMO3 SYPL1 TMEM59 TNC TNFRSF11B TNFSF10 TNNT1 TOX TPM4 TRAF5 TRAPPC3
TSC22D3 TSPAN12 TSPAN4 TUFT1 TVP23B TWF1 TXN TXNRD1 UBE2B UGT2A3 USP9Y WIPI1 WSB1 WT1 YME1L1 YPEL5 ZBTB16 ZFP36 ZMAT3 ZNF395
